Organism: Homo sapiens
Source: Enrichr library Disease Perturbations from GEO
Set type: genes differentially expressed in disease samples or models against controls
Resource: http://www.ncbi.nlm.nih.gov/geo/

Up-regulated or higher (315):
FOS, UBN1, MSRB1, PSMB10, IFI16, PLSCR1, S100A11, APOBEC3A, B2M, PSME1, CPVL, RPS26, CYAT1, MX1, H2AC19, IFI27, AQP9, SLC2A14, IGLL3P, CTSA, FCGR1BP, NT5C3A, CHCHD2, IMPA2, S100A4,
GMFG, PSME2, TRIM22, CXCR2, FCER1G, RAB5IF, NPC2, HLA-DRB1, ARPC2, QPCT, AIF1, FPR2, CLIC1, C1orf162, FAM8A1, CLEC4A, RPS25, MYL6, CEBPD, LUZP6, S100P, FTH1, ATP5F1E, RAB31, HLA-DQA1,
BCL2A1, MT-ATP6, UBE2L6, MYL12A, CD14, SLC22A4, MARCKS, CD74, NFE2, OAS1, WARS1, MT-CO2, PF4, LAP3, FGL2, HBG2, SOD2, NINJ1, FRAT2, LY6E, IGK, GNLY, MAP3K7CL, FFAR2, OASL,
PPIB, ARPC3, SIGLEC5, SERPINA1, H3-3B, IDO1, HSPA6, SIGLEC1, IGSF6, HLA-DRA, H3P6, ITM2B, FBXO6, RNASET2, RHOG, IFITM1, TMSB4X, S100A6, PROK2, IFITM2, ZNF217, JCHAIN, FPR1, VAMP8, TMEM154,
GRN, LYRM1, G0S2, EPSTI1, MT-ND2, PSMB8, TNFAIP6, LAMTOR4, GIMAP2, LMO2, KLRC1, CD37, PTMA, ATP5MC2, GZMA, RAB24, LOC100509703, MNDA, MT1X, TYMP, LMNB1, SMCO4, IFIT3, FCGR3B, TYROBP,
GLRX, RGS18, C16orf54, FCGR1CP, HLA-DPA1, CASP1, KLRB1, SH3BGRL, PSMB9, LYZ, GABARAP, COTL1, CD52, DTX3L, CARD16, NAMPT, NRGN, MT-CO1, SERPING1, MIR1244-3, S100A12, TREM1, IGHG2, ACSL1, SHISA5,
XAF1, GYPC, EVI2A, GNG11, DUSP1, PRELID1, TMEM176B, TMEM50A, CXCL8, PLAC8, HLA-DRB5, CXCR4, TNFSF10, C5AR1, HLA-G, TMEM176A, MT2A, RGS19, HLA-DMA, PLEK, PNRC1, RSAD2, SMCHD1, CCL5, IGKV1OR2-108,
SLC2A3, PRF1, CD63, CD55, PSMA6, FCN1, GZMB, GBP1, CD300A, CAT, TSPO, EMP3, APOBR, CSTA, P2RY14, GBP5, FGR, ISG15, RILPL2, RABAC1, HCAR3, PTPRC, RPL36AL, HCK, CST7,
SAT1, CLEC4E, RNASE2, BNIP3L, HCST, S100A9, ATP6V0B, LINC00869, CLEC2B, IFI6, CEBPB, NMI, ISG20, PLP2, DEFA3, GNG5, GLIPR1, GPR65, EVI2B, MYL12B, RAC1, IL1B, TALDO1, NOP10, TAP1,
GBP2, CD302, CST3, OAS3, ELF1, ALOX5AP, HERC5, CTSZ, IFIT2, IFI44, SCO2, AIM2, SEC14L1, IFI30, ZYX, FOLR3, GCA, CHMP2A, PFN1, SECTM1, GNG10, SH3BGRL3, PYCARD, GAPT, CHURC1,
RNF13, IFI44L, HBB, PLAUR, HLA-J, F13A1, CDA, KCTD12, CCR1, MGAM, MT1HL1, NKG7, NIBAN1, SRGN, RNASEK, MIR4435-2HG, GSTO1, IGKV4-1, LGALS1, DDX60, MBP, PPBP, SSR4, MT1H, IRF7,
FTL, PLAAT4, TUBB1, SQOR, GPX1, SPARC, HSD17B11, NFKBIA, IGKV3D-15, H2AC6, IGF2R, CYBA, SUMO2, ANKRD22, GLIPR2, TIMP1, FCGR3A, DYNLT1, TMEM140, HBA1, HLA-E, LOC652493, AGTRAP, CMPK2, IFI35,
OST4, ZFP36, GIMAP7, PILRA, COX8A, OAZ1, TNFSF13B, MT-ND4, PSMB3, IFIT1, NCF4, IFITM3, LY96, CFD, TMEM123

Down-regulated or lower (285):
ABHD17A, ABLIM1, ACTB, ACTG1, ADAR, ADGRE5, AKR1B1, AMPD2, ANP32B, ANXA2, APEX1, ARHGAP45, ARHGAP9, ARHGEF18, ARRB2, ATG2A, ATP5F1A, ATP5F1B, ATP5MG, ATP6V1B2, BANP, BASP1, BCL11B, BCL6, BZW2,
C12orf57, CAB39, CCR7, CCT4, CCT7, CD2, CD27, CD3D, CD93, CDC25B, CDK5RAP3, CERK, CORO1A, COX6C, CRLF3, CSF3R, CSK, CSNK1D, CTBP1, CTDSP2, CUTA, CYFIP2, DCAF6, DDX17, DDX39B,
DENND2D, DENND4B, DGKA, DHX15, EEF1A1, EEF1B2, EEF1G, EEF2, EIF3CL, EIF3D, EIF3E, EIF3G, EIF3H, EIF3L, EIF4A1, EIF4B, EMB, EVL, FAM156B, FAU, FBL, FCMR, FCRL3, GAPDH, GAS5,
GDI1, GDI2, GGA1, GOLGA8B, GOLGA8H, HCLS1, HINT1, HK1, HLA-A, HLA-B, HLA-C, HMGN1, HMGN2, HMGN3, HNRNPA1, HSP90AB1, HSPA8, HUWE1, ICAM3, IL10RA, IL7R, ITK, JTB, KARS1, KDM5D,
KHDC4, LBH, LCK, LDHA, LDHB, LDLRAP1, LEF1, LGALS2, LOC100131564, LOC727820, LPCAT1, LPXN, LRCH4, LRRC37A2, LRRN3, LTB, MAEA, MAL, MAPRE1, MKNK2, MMP9, MSL1, MT-ND3, MTCH1, MYO1F,
NACA, NAPSB, NBPF10, NBPF11, NBPF14, NBPF15, NCOA4, NDUFS5, NEAT1, NELL2, NISCH, NLRC5, NOP53, NOTCH2NLA, NPIPB5, NPM1, NQO2, NSUN5, NSUN5P1, NXF1, OGT, OPHN1, PABPC1, PABPC3, PABPC4,
PAN3, PCBP1, PCED1B, PGGHG, PI4KAP1, PIK3CD, PITPNB, PKD1P1, PLSCR3, POLR2G, PPIA, PPP1CC, PPP1R18, PRKCH, PRPF8, PSAP, PSMA1, PTDSS1, PTGES3, QARS, RASGRP1, RASSF5, RBM4, RBMX, RCAN3,
RNF44, RPL10, RPL10A, RPL12, RPL13, RPL13A, RPL15, RPL17, RPL18, RPL18AP3, RPL19, RPL22, RPL23, RPL23A, RPL29, RPL3, RPL30, RPL31, RPL32, RPL34, RPL35A, RPL36A, RPL37A, RPL38, RPL39,
RPL4, RPL41, RPL6, RPL7A, RPL8, RPL9, RPLP0, RPLP0P6, RPN2, RPS11, RPS12, RPS13, RPS15A, RPS16, RPS17, RPS18, RPS19, RPS2, RPS20, RPS21, RPS23, RPS24, RPS29, RPS3, RPS3A,
RPS4X, RPS4Y1, RPS5, RPS6, RPSA, SATB1, SELL, SELPLG, SEPTIN9, SET, SGK1, SGSM2, SH3KBP1, SIGIRR, SIRAL2, SLC25A3, SLC25A6, SNHG1, SNHG16, SNRNP70, SNRPD2, SOD1, SORL1, SPNS1, SPOCK2,
SRP68, SRSF2, SRSF5, ST6GAL1, STARD7, STAT6, STMN3, SYTL1, TBC1D10C, TBC1D3H, TCF7, TCIRG1, TGFBR2, TMC8, TOMM7, TPT1, TRABD2A, TRAC, TRAJ17, TRBC1, TXNIP, TYK2, UBA52, UBE4A, UCP2,
USP3, UXT, VIM, VPS51, WASH3P, WDR82, XPO6, YBX1, ZAP70, ZNF266

Gene set: autism spectrum disorder DOID-0060041 human GSE25507 sample 1031
Study: GSE25507
